Organism: Homo sapiens
Source: Enrichr library LINCS L1000 Chem Pert
Set type: genes differentially expressed after treatment with a drug or compound
Resource: https://clue.io/

Up-regulated or higher (12):
- ASRGL1 (asparaginase and isoaspartyl peptidase 1)
- APOE (apolipoprotein E)
- SNCA (synuclein alpha)
- RRP8 (ribosomal RNA processing 8)
- ADH5 (alcohol dehydrogenase 5 (class III), chi polypeptide)
- ATXN10 (ataxin 10)
- CEP97 (centrosomal protein 97)
- TFDP1 (transcription factor Dp-1)
- STX1A (syntaxin 1A)
- RBM15B (RNA binding motif protein 15B)
- DPY19L2P2 (DPY19L2 pseudogene 2)
- HDC (histidine decarboxylase)

Down-regulated or lower (14):
- ARHGAP19 (Rho GTPase activating protein 19)
- EDA2R (ectodysplasin A2 receptor)
- HIC2 (HIC ZBTB transcriptional repressor 2)
- HMBS (hydroxymethylbilane synthase)
- HSPG2 (heparan sulfate proteoglycan 2)
- IKBKB (inhibitor of nuclear factor kappa B kinase subunit beta)
- ITCH (itchy E3 ubiquitin protein ligase)
- KCNK7 (potassium two pore domain channel subfamily K member 7)
- KEAP1 (kelch like ECH associated protein 1)
- MPP3 (MAGUK p55 scaffold protein 3)
- NPEPL1 (aminopeptidase like 1)
- NR4A3 (nuclear receptor subfamily 4 group A member 3)
- PRDM2 (PR/SET domain 2)
- PRR16 (proline rich 16)

Gene set: CPC008 VCAP 24H-ncgc00184891-01-10.0
